# BRD-A15079084_phorbol-12-myristate-13-acetate (PMA)_SW620_6.0_h_10.0_um

Organism: Homo sapiens
Source: Harmonizome dataset LINCS L1000 CMAP Signatures of Differentially Expressed Genes for Small Molecules
Set type: small molecule perturbation
Association: gene-small molecule associations by differential expression of gene following small molecule perturbation
Measurement: gene expression by L1000 assay

Increased expression (214):
1060P11.3, ACTR3, AHNAK2, ALDH1A3, AMIGO2, ANXA1, ANXA11, AP2B1, AQP3, AREG, ARHGEF2, ARPC1B, ARPC2, ASNS, ATF3, ATP1B1, BIK, BIRC3, BMAL2, BMP2, BTG1, BTG2, BTG3, BZW1, C1orf116,
C6orf62, CADM1, CARD10, CCL20, CCNG2, CD24, CD52, CD55, CD59, CD9, CDKN1A, CEACAM6, CEMIP, CLEC2B, CNIH4, COL17A1, COL6A1, COMP, COPA, CPM, CRIP1, CSTA, CTSK, CXCL1, CXCL8,
CYP27B1, DDIT4, DMTF1, DSP, DST, DUSP1, DUSP5, DYNLT3, ECM1, EGR1, EGR2, EGR3, EMP1, ENC1, EPAS1, ETS1, EZR, F11R, F3, FADS3, FEZ1, FGFBP1, FN1, FOSL1, FOXO1,
FSCN1, FST, GDF15, GEM, GOLT1B, GPC1, GPR87, GPRC5A, HBEGF, HMOX1, ICAM1, IER2, IER3, IGFBP6, IL11, IL13RA2, IL1A, IL1R1, IL7R, INAVA, INHBA, INPP1, ISG20, ITGA10, ITGA3,
ITGA6, ITGAV, ITGB1, ITGB4, JAG1, JUNB, JUP, KLF5, KLF7, KLF9, KRT14, KRT17, KRT19, KRT5, KRT6A, KRT6B, KRT7, LAMA3, LAMB3, LAMC2, LCN2, LGALS3, LIF, LITAF, LPXN,
LRP10, LSR, LTB, LTBP2, MAFF, MAP4K4, MCL1, MICAL2, MIR22HG, MMD, MMP10, MMP3, MMP7, MMP9, MTSS1, MVP, NDRG1, NEDD9, NFKBIA, NIBAN1, NPC1, NT5E, PALLD, PHLDA1, PHLDA2,
PI3, PLA2G2A, PLAT, PLAU, PLAUR, PLXNA1, PMEPA1, POLD4, PRKCD, PSD3, PTGS2, PTHLH, PTPN12, PTX3, PYGB, RELB, RIOK3, S100A11, S100A2, S100P, SAT1, SCNN1A, SCRG1, SDC4, SERPINA5,
SERPINB2, SERPINB5, SERPINB8, SERPINE1, SFN, SH3BGRL3, SHC1, SLC38A1, SLC7A11, SLPI, SMAD3, SNAI2, SOD2, SQSTM1, SRPX2, STK17A, STX1A, TACSTD2, TAGLN2, TFPI2, THBS1, THBS2, TMBIM1, TMBIM6, TMSB15A,
TNFAIP3, TRAF1, TRIB1, TSPAN1, TUBB2A, TUBB6, TUFT1, TXNRD1, UPP1, VCL, VEGFA, WDR1, ZC3H12A, ZFP36

Decreased expression (85):
ABHD10, ADGRG2, ADGRG6, AHCY, ALDH1A1, ATP5F1D, B3GNT1, BLMH, BSCL2, CCDC85B, CD200, CFAP20, CXCL9, CYTL1, DAPK1, DEAF1, DNAAF2, DNPH1, DPH2, EHMT2, EIF4B, ESD, EXOSC4, FAM216A, FKBP10,
FOLR1, GPC3, GTF3A, GUCY1B1, H2BC8, HSPB8, IMPA2, IMPDH2, KAZN, LAMP5, LDOC1, LMO2, LY6E, LYZ, MACROD1, MCAM, MCM3, MLEC, MRPL12, MS4A6A, MTHFD1, MYB, MYC, NME4, NOLC1,
NUDCD3, OXA1L, PACSIN3, PECAM1, PEG3, PGM1, PLK2, POLD2, POLE2, PROM1, PTDSS1, QDPR, QPRT, RET, RGS5, RHOBTB1, RPL22, RPP25, RRP1B, SAC3D1, SERBP1, SKP2, SLC19A1, SLC27A5, SORD,
SRM, TARBP1, TBC1D16, TBC1D4, TBL1X, THAP11, TIMM13, TMEM97, WDR3, ZC3H13
